Organism: Homo sapiens
Source: Enrichr library RummaGEO DrugPerturbations 2025
Set type: genes differentially expressed after treatment with a drug or compound
Resource: https://rummageo.com/

Up-regulated or higher (81):
PSPH SLFN5 ARHGEF2 VSIG2 TTLL9 LURAP1L DUSP10 ZNF16 EIF1 MEF2D SMOC1 SLC6A9 LOC102724023 OR8D4 MTHFD2 VEGFA JUN NR4A3 MEF2B KDM6B GARS1 XBP1 THAP3 CCNT1 TXNIP
ZNF660 SIGLEC10 ATF4 GRPEL2 PCK2 AARS1 NEDD9 CEBPG FGF21 INHBE BLTP3A IL6 ASNS ZNF697 ZNF749 BHLHE40 MYC STK40 PPP1R3C ZFAT JDP2 EP300 RNF41 PSAT1 SARS1
ETV5 MID1IP1 DUSP12 DNAH2 TRIB3 ZBED3 CREB5 KLF10 IGFBP2 ATF3 ZFP36L1 ATXN7 CEBPB AICDA DDIT3 CRACDL TCIM KLF4 CHAC1 ZNF594 HERPUD1 PMEPA1 DDIT4 GOLGA6L4 H2AC6
ERRFI1 CARS1 LRATD2 ADM2 LOC102724428 H2BC21

Down-regulated or lower (19):
- KCTD12 (potassium channel tetramerization domain containing 12)
- CYP1B1 (cytochrome P450 family 1 subfamily B member 1)
- SC5D (sterol-C5-desaturase)
- SASH1 (SAM and SH3 domain containing 1)
- GSR (glutathione-disulfide reductase)
- ZCCHC2 (zinc finger CCHC-type containing 2)
- NREP (neuronal regeneration related protein)
- PADI1 (peptidyl arginine deiminase 1)
- SPMAP2L (sperm microtubule associated protein 2 like)
- TIPARP (TCDD inducible poly(ADP-ribose) polymerase)
- PDE2A (phosphodiesterase 2A)
- SLC14A1 (solute carrier family 14 member 1 (Kidd blood group))
- WNT5A (Wnt family member 5A)
- ELOVL6 (ELOVL fatty acid elongase 6)
- PRKD3 (protein kinase D3)
- NXPE3 (neurexophilin and PC-esterase domain family member 3)
- UGCG (UDP-glucose ceramide glucosyltransferase)
- CDH6 (cadherin 6)
- CYP1A1 (cytochrome P450 family 1 subfamily A member 1)

Gene list: GSE176326 1 V 0 CISPLATIN HUMAN
Study: GSE176326
